Organism: Homo sapiens
Source: Enrichr library LINCS L1000 Chem Pert
Set type: genes differentially expressed after treatment with a drug or compound
Resource: https://clue.io/

Up-regulated or higher (135):
- NPBWR2 (neuropeptides B and W receptor 2)
- LCN2 (lipocalin 2)
- ATXN2L (ataxin 2 like)
- NFATC3 (nuclear factor of activated T cells 3)
- CLASP2 (cytoplasmic linker associated protein 2)
- IMPG1 (interphotoreceptor matrix proteoglycan 1)
- ITGA2B (integrin subunit alpha 2b)
- CBLL1 (Cbl proto-oncogene like 1)
- EHD2 (EH domain containing 2)
- FERMT2 (FERM domain containing kindlin 2)
- MVB12B (multivesicular body subunit 12B)
- PMAIP1 (phorbol-12-myristate-13-acetate-induced protein 1)
- BICD2 (BICD cargo adaptor 2)
- PTK2B (protein tyrosine kinase 2 beta)
- APAF1 (apoptotic peptidase activating factor 1)
- DLGAP4 (DLG associated protein 4)
- TFAP2A (transcription factor AP-2 alpha)
- ZWINT (ZW10 interacting kinetochore protein)
- ATP11B (ATPase phospholipid transporting 11B (putative))
- ZNF79 (zinc finger protein 79)
- SH3BP5 (SH3 domain binding protein 5)
- IL16 (interleukin 16)
- LOX (lysyl oxidase)
- NRF1 (nuclear respiratory factor 1)
- NOTCH1 (notch receptor 1)
- FSCN1 (fascin actin-bundling protein 1)
- SMC1A (structural maintenance of chromosomes 1A)
- DCAF10 (DDB1 and CUL4 associated factor 10)
- CPSF7 (cleavage and polyadenylation specific factor 7)
- NTRK2 (neurotrophic receptor tyrosine kinase 2)
- ANGPT2 (angiopoietin 2)
- PLS1 (plastin 1)
- AGO2 (argonaute RISC catalytic component 2)
- KIF1B (kinesin family member 1B)
- AGL (amylo-alpha-1,6-glucosidase and 4-alpha-glucanotransferase)
- KDM4B (lysine demethylase 4B)
- CA4 (carbonic anhydrase 4)
- DSG2 (desmoglein 2)
- SCCPDH (saccharopine dehydrogenase (putative))
- ZNF512B (zinc finger protein 512B)
- ASRGL1 (asparaginase and isoaspartyl peptidase 1)
- COL1A1 (collagen type I alpha 1 chain)
- CCDC15 (coiled-coil domain containing 15)
- EPS15 (epidermal growth factor receptor pathway substrate 15)
- HTR5A (5-hydroxytryptamine receptor 5A)
- KCNMA1 (potassium calcium-activated channel subfamily M alpha 1)
- KAZN (kazrin, periplakin interacting protein)
- CD209 (CD209 molecule)
- DICER1 (dicer 1, ribonuclease III)
- CHRDL1 (chordin like 1)
- ALG12 (ALG12 alpha-1,6-mannosyltransferase)
- MRPS12 (mitochondrial ribosomal protein S12)
- DSTNP2 (DSTN pseudogene 2)
- DUSP6 (dual specificity phosphatase 6)
- CRY2 (cryptochrome circadian regulator 2)
- ALDH3A2 (aldehyde dehydrogenase 3 family member A2)
- GYS1 (glycogen synthase 1)
- PDE3B (phosphodiesterase 3B)
- DRD2 (dopamine receptor D2)
- ZNF787 (zinc finger protein 787)
- PLCE1 (phospholipase C epsilon 1)
- TNK2 (tyrosine kinase non receptor 2)
- CTF1 (cardiotrophin 1)
- AKR1C2 (aldo-keto reductase family 1 member C2)
- MARS1 (methionyl-tRNA synthetase 1)
- ADAM23 (ADAM metallopeptidase domain 23)
- WASHC3 (WASH complex subunit 3)
- CCDC144A (coiled-coil domain containing 144A)
- ELP4 (elongator acetyltransferase complex subunit 4)
- BMERB1 (bMERB domain containing 1)
- HDAC6 (histone deacetylase 6)
- CASP6 (caspase 6)
- FRS2 (fibroblast growth factor receptor substrate 2)
- BCKDK (branched chain keto acid dehydrogenase kinase)
- ALX3 (ALX homeobox 3)
- ERLIN1 (ER lipid raft associated 1)
- DYNC2LI1 (dynein cytoplasmic 2 light intermediate chain 1)
- RPL39L (ribosomal protein L39 like)
- BRD3OS (BRD3 opposite strand)
- RUVBL1 (RuvB like AAA ATPase 1)
- BATF (basic leucine zipper ATF-like transcription factor)
- CACNA1G (calcium voltage-gated channel subunit alpha1 G)
- CAD (carbamoyl-phosphate synthetase 2, aspartate transcarbamylase, and dihydroorotase)
- CDH3 (cadherin 3)
- DLEC1 (DLEC1 cilia and flagella associated protein)
- PLPBP (pyridoxal phosphate binding protein)
- CACYBP (calcyclin binding protein)
- EPS8 (EGFR pathway substrate 8, signaling adaptor)
- ZNF783 (zinc finger protein 783)
- CEP76 (centrosomal protein 76)
- XRCC4 (X-ray repair cross complementing 4)
- OAT (ornithine aminotransferase)
- TRIM13 (tripartite motif containing 13)
- FKBP1A (FKBP prolyl isomerase 1A)
- NR0B2 (nuclear receptor subfamily 0 group B member 2)
- CDHR1 (cadherin related family member 1)
- PPP1CA (protein phosphatase 1 catalytic subunit alpha)
- KLHL27 (kelch like family member 27)
- MAPRE3 (microtubule associated protein RP/EB family member 3)
- GTF2H2B (general transcription factor IIH subunit 2B (pseudogene))
- SNCA (synuclein alpha)
- C5 (complement C5)
- DDX18 (DEAD-box helicase 18)
- CPD (carboxypeptidase D)
- CCL25 (C-C motif chemokine ligand 25)
- ADAM22 (ADAM metallopeptidase domain 22)
- NR0B1 (nuclear receptor subfamily 0 group B member 1)
- EPHA3 (EPH receptor A3)
- DNMT3L (DNA methyltransferase 3 like)
- ZNHIT3 (zinc finger HIT-type containing 3)
- MSH6 (mutS homolog 6)
- BRCA2 (BRCA2 DNA repair associated)
- ADRA1A (adrenoceptor alpha 1A)
- HSD17B11 (hydroxysteroid 17-beta dehydrogenase 11)
- BCL2L10 (BCL2 like 10)
- PRPF18 (pre-mRNA processing factor 18)
- BCL10 (BCL10 immune signaling adaptor)
- FAM234B (family with sequence similarity 234 member B)
- ADD3 (adducin 3)
- ZNF329 (zinc finger protein 329)
- FAM149B1 (family with sequence similarity 149 member B1)
- APOE (apolipoprotein E)
- DPT (dermatopontin)
- NAXD (NAD(P)HX dehydratase)
- FBXO9 (F-box protein 9)
- ADAR (adenosine deaminase RNA specific)
- TGFB2 (transforming growth factor beta 2)
- G3BP2 (G3BP stress granule assembly factor 2)
- CDK4 (cyclin dependent kinase 4)
- KRT4 (keratin 4)
- ZNHIT6 (zinc finger HIT-type containing 6)
- PMP22 (peripheral myelin protein 22)
- TBC1D1 (TBC1 domain family member 1)
- DTL (denticleless E3 ubiquitin protein ligase adapter)
- GPD2 (glycerol-3-phosphate dehydrogenase 2)

Down-regulated or lower (128):
MIR9-1HG, CNIH1, ATG4A, ITIH4, EML3, BABAM2, EED, CHRNA4, CDK10, SMC4, APPBP2, ATF7IP, ITPR1, CD8B, AFF2, PPP1R14B, ALOX15B, ATP7A, CSNK1G1, ARMC9, CFLAR, CUL9, CCNC, CHML, REEP4,
CD86, CEP57, GRM5, EVA1B, CCNF, ANGEL2, PRCP, RPN1, NOP14-AS1, ECM1, GTSE1, ESRRA, CEP135, LYRM1, CADM4, BCLAF1, STAMBP, CHD7, CHL1, TSPOAP1, CCDC25, SPDL1, GORASP2, ADGRL4, OGFRL1,
HROB, BID, AKT1, CTBS, CLSTN1, BTN2A2, BBS4, CSGALNACT2, KCTD5, FNDC4, CDKL5, ERAL1, CCDC59, AKR1C1, CMPK1, GJD2, C11orf71, PPID, IDH3G, ACADL, PPIL2, PTPRC, HADHA, GFI1B, CXXC1,
GAPDH, ARMC8, ACTL8, H2BC5, XBP1, GM2A, POP4, GMIP, ALG6, IKZF4, SLC37A4, ODR4, CDKN2D, GOLGA1, CACNA1A, NFATC4, CPNE3, ADCY2, STAT5B, ASIC2, CCL22, ARID5B, ASB1, DHDDS, PPAT,
CD7, SBSPON, FIRRM, DNAJC1, CD47, DAXX, CNOT8, GUK1, ELOC, SLC5A6, CDH2, DKC1, TSKU, RGS2, RETREG2, OXCT1, ISL1, EPB41L2, ADAM3A, AMH, GATA3, COL6A1, CENPC, CEP85, COPZ2,
ATP2A3, LRRC15, MPP3

Set: CPC003 HA1E 24H-cgp 71683 hydrochloride-10.0
